Organism: Homo sapiens
Source: Harmonizome dataset Tahoe Therapeutics Tahoe 100M Perturbation Atlas
Set type: drug perturbation
Association: gene-drug perturbation associations by differential expression of gene following drug perturbation
Measurement: gene expression by RNA-seq

Increased expression (100):
PABPC1 VIM HSP90B1 NUCKS1 HNRNPA2B1 CENPF HSP90AB1 TOP2A PFN1 CALR GAPDH HNRNPU MKI67 RPL35A PEG10 YBX1 RAD21 GARS1 HSPD1 RPL26 EEF2 PCBP2 CKAP5 RPS3 YWHAE
TPX2 RPL23 TSC22D2 HMGA1 TPM3 TMSB10 HMGB2 CENPE DNAJC5 UBR5 ACTG1 SMC4 RPS8 DLGAP5 HNRNPH3 ATP5F1B ANLN EEF1G CANX RPL6 NCKAP1 EPRS1 LAMC1 RPL5 PRRC2C
MTF2 TMSB4X MTDH HSP90AA1 OSBPL8 HNRNPD BAZ1A KIF5B MYL6 SRSF11 TPR RPS12 PDIA6 RPS6 POTEF G2E3 SPTBN1 PTMA RPL37A ZFR HNRNPK KTN1 YWHAQ TPT1 RTN4
RSRC2 ARL6IP1 H1-0 KIF4A MYH9 CKAP2 PSMA7 EIF5AL1 LDHA HNRNPA1 RPS2 TRA2A HNRNPH1 NACA PSMA6 KMT2E NAP1L1 SPTSSA CSDE1 HMGB1 ZNF292 CALU EIF3A RPL7 P4HB

Decreased expression (100):
- IMMP2L (inner mitochondrial membrane peptidase subunit 2)
- CDH6 (cadherin 6)
- ERBB4 (erb-b2 receptor tyrosine kinase 4)
- CTNNA2 (catenin alpha 2)
- ITGAV (integrin subunit alpha V)
- HDAC9 (histone deacetylase 9)
- ADGRL2 (adhesion G protein-coupled receptor L2)
- RBMS3 (RNA binding motif single stranded interacting protein 3)
- UACA (uveal autoantigen with coiled-coil domains and ankyrin repeats)
- CADM2 (cell adhesion molecule 2)
- BACH2 (BACH transcriptional regulator 2)
- TENM3 (teneurin transmembrane protein 3)
- CTNNA3 (catenin alpha 3)
- COL11A1 (collagen type XI alpha 1 chain)
- CDH10 (cadherin 10)
- HCN1 (hyperpolarization activated cyclic nucleotide gated potassium channel 1)
- NCAM2 (neural cell adhesion molecule 2)
- PCDH9 (protocadherin 9)
- SLC5A3 (solute carrier family 5 member 3)
- SAMD4A (sterile alpha motif domain containing 4A)
- HS3ST5 (heparan sulfate-glucosamine 3-sulfotransferase 5)
- PLPP1 (phospholipid phosphatase 1)
- TRPS1 (transcriptional repressor GATA binding 1)
- SEMA3C (semaphorin 3C)
- SEMA3A (semaphorin 3A)
- ZC3HAV1 (zinc finger CCCH-type containing, antiviral 1)
- LRRC4C (leucine rich repeat containing 4C)
- SLIT2 (slit guidance ligand 2)
- RALGAPA1 (Ral GTPase activating protein catalytic subunit alpha 1)
- ZEB2 (zinc finger E-box binding homeobox 2)
- KCTD16 (potassium channel tetramerization domain containing 16)
- NTM (neurotrimin)
- RASAL2 (RAS protein activator like 2)
- PCLO (piccolo presynaptic cytomatrix protein)
- NPAS3 (neuronal PAS domain protein 3)
- SEMA3D (semaphorin 3D)
- SIPA1L3 (signal induced proliferation associated 1 like 3)
- ROBO1 (roundabout guidance receptor 1)
- JMJD1C (jumonji domain containing 1C)
- SLC38A2 (solute carrier family 38 member 2)
- IRF2BP2 (interferon regulatory factor 2 binding protein 2)
- TNRC6B (trinucleotide repeat containing adaptor 6B)
- NHSL1 (NHS like 1)
- TRIO (trio Rho guanine nucleotide exchange factor)
- ZNF217 (zinc finger protein 217)
- MRPS6 (mitochondrial ribosomal protein S6)
- PGAP1 (post-GPI attachment to proteins inositol deacylase 1)
- ARB2A (ARB2 cotranscriptional regulator A)
- NR6A1 (nuclear receptor subfamily 6 group A member 1)
- KCNQ5 (potassium voltage-gated channel subfamily Q member 5)
- TRAK1 (trafficking kinesin protein 1)
- RBM20 (RNA binding motif protein 20)
- CHD1 (chromodomain helicase DNA binding protein 1)
- ANK2 (ankyrin 2)
- SMG1 (SMG1 nonsense mediated mRNA decay associated PI3K related kinase)
- ADGRV1 (adhesion G protein-coupled receptor V1)
- DMD (dystrophin)
- LRRN3 (leucine rich repeat neuronal 3)
- EIF4G3 (eukaryotic translation initiation factor 4 gamma 3)
- HMCN1 (hemicentin 1)
- LPIN2 (lipin 2)
- CDH4 (cadherin 4)
- TAS2R14 (taste 2 receptor member 14)
- RERE (arginine-glutamic acid dipeptide repeats)
- DDAH1 (dimethylarginine dimethylaminohydrolase 1)
- ZFP30 (ZFP30 zinc finger protein)
- DHRSX (dehydrogenase/reductase X-linked)
- RAPGEF2 (Rap guanine nucleotide exchange factor 2)
- WWC2 (WW and C2 domain containing 2)
- COLGALT2 (collagen beta(1-O)galactosyltransferase 2)
- SLC44A5 (solute carrier family 44 member 5)
- HS6ST2 (heparan sulfate 6-O-sulfotransferase 2)
- NEBL (nebulette)
- CAMTA1 (calmodulin binding transcription activator 1)
- PARD3B (par-3 family cell polarity regulator beta)
- CSRNP3 (cysteine and serine rich nuclear protein 3)
- SREBF2 (sterol regulatory element binding transcription factor 2)
- ZC3H12B (zinc finger CCCH-type containing 12B)
- SHROOM3 (shroom family member 3)
- MAP3K7 (mitogen-activated protein kinase kinase kinase 7)
- SIK2 (salt inducible kinase 2)
- NRG1 (neuregulin 1)
- USP25 (ubiquitin specific peptidase 25)
- MEF2C (myocyte enhancer factor 2C)
- UBAP2 (ubiquitin associated protein 2)
- ARHGEF4 (Rho guanine nucleotide exchange factor 4)
- STAG2 (STAG2 cohesin complex component)
- USP9X (ubiquitin specific peptidase 9 X-linked)
- TNFRSF19 (TNF receptor superfamily member 19)
- ZCCHC7 (zinc finger CCHC-type containing 7)
- CDK6 (cyclin dependent kinase 6)
- CCDC102B (coiled-coil domain containing 102B)
- VPS13B (vacuolar protein sorting 13 homolog B)
- CSMD3 (CUB and Sushi multiple domains 3)
- UBE3C (ubiquitin protein ligase E3C)
- TUT4 (terminal uridylyl transferase 4)
- TEAD1 (TEA domain transcription factor 1)
- CDH19 (cadherin 19)
- MTREX (Mtr4 exosome RNA helicase)
- JARID2 (jumonji and AT-rich interaction domain containing 2)

Gene list: Ponatinib_NCI-H661
Ponatinib perturbation in NCI-H661 cell line (Tahoe Therapeutics)
